# EWSR1 (DataSet_02_167)

Organism: Homo sapiens
Source: KnockTF
Method: differential expression after knockdown or knockout of a transcription factor or cofactor; direction is not given

Most changed genes, in the source's order (500):
SCN5A CXADR ZNF385D SP140 DISP2 ATP8B1 KCND2 PRKN MYO1A LIF LAMA2 SLC5A12 DGKI RGS9 MYO1G DAB2IP DUOX1 HOMER2 TFPI2 SPOCK1 SRGAP3 IKZF2 DNAH6 RTKN2 KCNMA1
ACSM2B FRY GFPT2 FAM131B IL7R ZNF516 SEMA3E COL5A3 PATJ SGMS2 CCDC110 LOC338963 PLCXD2 KRT79 DBIL5P FGFR1 CHST5 DOCK10 SLC16A6 SLC5A11 MOV10L1 FER1L6 SORL1 ABLIM1 SPOCK2
SPARCL1 PURG PDE4D RNASE6 ABCA6 TMEM170B ATP1A2 ABHD1 ALDH1L1 SH3RF1 HKDC1 PKD1L2 PLB1 PDZK1 RASGRF1 PPL CDH15 NLRP3 S1PR5 KIF19 JSRP1 KRCC1 ADAMTSL3 TTC39C ELN
RAB36 SLC8A2 EPO DSG3 FRMD1 LIPC SSTR3 PABPN1L SAMD14 SHD LIPA FPGT-TNNI3K CNFN TRAF3IP3 NRCAM TNFRSF11A FHIP1A IGF2 SLC9A7 KCNK4 MGAM OR1F1 TTC39A PMFBP1 VASH2
ADHFE1 NPAS3 ASB5 AMN ZNF483 BRSK2 H4C2 SECTM1 RPH3A DTX3 SPINK1 FARP1 MEGF11 MEI1 SLC41A2 CD274 GUCY1B2 PRODH2 HES2 B4GALT6 LOXL2 ANO2 NRP1 HRH4 ADAMTS16
CHST7 ST14 SLC25A27 ACTC1 ARHGAP30 LCTL GRIN1 DYDC2 IQCF3 CCL2 RRAGD ANKAR GHRL FSTL4 CETP IQSEC3 JAML OTOAP1 LOC730102 DPPA4 SLC25A34 FUT3 CTAGE10P C1orf220 C7orf25
ARSD SPMAP2 SLFNL1 SNORA22 STRA6 GNAO1 AQP7 BST1 MYO5B CAMK2B COL12A1 EMX1 PI15 RASGEF1C NLGN4X DOCK5 ABCA9 ALOX15 UGT2B7 TDRD12 TH ZNF829 LOC100134368 LOC100128164 SCUBE2
ARHGAP44 COL25A1 VIPR1 CYP1A1 ADAMTS9 PNPLA3 CARMIL1 KNDC1 H1-5 SELENOV LOC440028 H2AC4 TNFRSF4 C1S MAP3K13 TNFRSF9 NID2 MADCAM1 NECTIN1 IRX4 TMPRSS15 EML5 BACE2 AIFM3 MT1H
CD74 CGN MASP2 SAMD3 TMEM40 PDZK1IP1 IL2RB PLEKHG3 PDLIM3 LRRC43 OXGR1 CACNA1H KIAA1671 RAP1GAP2 SUSD4 ATP4A THSD4 HESX1 FEV FRMD6 TMED6 RPS6KA2 RPGRIP1 GATM KCNK2
RRN3P2 CHST3 AMOT ZFHX2 SPTBN5 MYO10 STC1 PLXDC1 FBLIM1 LDB2 TMEM151B DYNC2H1 EGFL6 ZFP2 H2AC20 TMEM100 AS3MT TAC1 TMEM88 ZNF334 NKG7 PLSCR2 SLC26A4 SYNE1 LRRN3
SLC30A8 SDS ECHDC2 KLRC3 CHI3L2 USHBP1 TBC1D16 CASC2 SAMD9L SEC14L2 MFAP2 VPREB3 SPATA22 CAPN8 DSCR9 MTRNR2L8 GNGT1 TCF7L1 CMTM7 FABP6 OR2AT4 ZNF488 FGD2 BEGAIN BEND6
MAPK8IP2 VCAN PDZD4 KLHL4 RASAL3 HGD KLF12 FGF23 ADAMTS7 SLAIN1 PGM5 MNDA RIC3 KLHL30 BTNL3 SP7 SLC22A13 PAQR9 GPR179 CIDEC XAGE5 YBX2 SLC4A8 GABRA2 TAFA2
IL33R AMDHD1 MX1 SLC39A2 NSG2 GDPD4 ARG1 ESPNL PIH1D2 SLC22A17 CD5L HLF ABCA10 PSD3 FREM1 CFAP184 C1orf141 ADAMTS10 ANKRD6 ANKRD20A4P CHD5 ADCY10 LOC100294362 MOGAT3 ARHGEF26
DISC1 TYMP RUNDC3A ALB XKR6 CYTIP CFAP299 SEPTIN4 ACVR1C CKMT2 PPP2R2B NAV2 FSTL5 EML6 GAB4 LOC100130950 H2AC12 SHF GATA3 KCNJ15 PLXNA2 TANC1 DTNA LRATD2 ELSPBP1
SCAMP5 SMAD1 GPD1 SLC2A10 MS4A13 SCNN1A LOC100268168 SPEF2 SLC2A9 LOC153684 TTC41P RND1 GRIN3B PRSS38 CYP26B1 CD79B ARHGAP10 CDHR2 ADCY2 COL16A1 CHGB APOBEC3H SGCG CCNP C1orf21
ABCG2 OGFRL1 ANO1 DAGLA PARVG UCN2 ANKRD31 CACNA1B DISP1 STEAP2 ALPP CTLA4 FBXW12 MAJIN COL3A1 MTSS1 PRKCE UTF1 CSDC2 ZNF135 NEUROG2 HTR1D GREM2 ARHGEF37 CLCN1
CASP4 PCDHGA7 PCDHGA8 RTL1 CAPNS2 VENTXP1 NCR1 ZNF540 MEST FAM86B2 KCNT2 KCTD17 HPN TNFRSF10C HSPA12A GPR55 PRR19 IL12RB2 TBX3 SLAMF6 IGSF9 LBX2 ASCL2 AKAP3 KATNAL2
ERC2 MBLAC1 ACP3 ATP5F1EP2 NEURL2 TSPAN8 EPHB2 NECAB2 CNTD1 LRAT STOX1 OAZ3 OSM TCL1A VRTN GPR161 SLCO4C1 PCBP3 TEX13A ABCC9 SERPINE2 C12orf75 CYP2D6 MAGED4B ELOVL2
G0S2 SYCE1L S100A2 IFITM4P ZFR2 HLA-DMA DENND2B RSPH6A TDO2 CYGB COLQ TRIM46 PLEKHB1 TEKT2 MORN3 C11orf52 LINC03040 RYR2 ODAD3 ZBTB20 FMN2 CUBN ARTN RECK TACC2
BEST4 STK32B ADAMTS13 SH2D5 FBXW10B CCL3L3 OR2T8 OXTR DTX4 SLCO3A1 PTPN22 JAZF1 CGA SLC39A5 NPHS1 KLRK1 PKD2 KRT17 MTUS2 NDRG4 ZG16B CD96 PRSS22 MEFV CABLES1
